Organism: Homo sapiens
Source: Harmonizome dataset Tahoe Therapeutics Tahoe 100M Perturbation Atlas
Set type: drug perturbation
Association: gene-drug perturbation associations by differential expression of gene following drug perturbation
Measurement: gene expression by RNA-seq

Increased expression (100):
HSP90B1, EGFR, GRAMD1B, FAM13A, PHLDA1, CYP24A1, HYOU1, SMAD3, CES1, CANX, GRB10, DNAJC3, THSD4, ITGB1, FNDC3B, NDRG1, GBE1, MACF1, HSPA5, HDLBP, P4HB, DYNC1H1, HUWE1, LRBA, MCL1,
LDHA, SHANK2, PYGL, CALR, CAMTA1, SAMD4A, PDIA6, PDIA3, GOLGB1, CEMIP, RAD51B, TTC3, PDE8A, GNPDA1, MYOF, FHIP1A, UBR5, LRP12, SEPTIN2, MYH9, KCNMA1, ARRDC3, HOOK2, TPM3, NBAS,
GFPT1, SEC31A, ATP11A, FNIP1, NGLY1, ZNF638, SEC24D, TFG, KMT2E, SUCO, APLP2, PLEC, FRY, KANSL1, USP34, HECTD1, MAP4K4, SOD2, SRP54, UBA6, SEL1L, LANCL2, AHNAK, CTBP2, CELSR1,
SPTBN1, RBM39, MSN, MGAT5, ERRFI1, SLC9D1, TANC2, ZNF292, PCBP2, YAP1, PKM, DYRK1A, BIRC6, ANKRD11, COPA, GSK3B, EIF4G1, PDIA4, ZFAND3, BACE2, HNRNPA2B1, TMEM45B, OGA, ATP2A2, SLC5A3

Decreased expression (100):
- GAPDH (glyceraldehyde-3-phosphate dehydrogenase)
- TMSB10 (thymosin beta 10)
- CEACAM6 (CEA cell adhesion molecule 6)
- CAV1 (caveolin 1)
- TPT1 (tumor protein, translationally-controlled 1)
- AKR1C1 (aldo-keto reductase family 1 member C1)
- ACTG1 (actin gamma 1)
- S100A10 (S100 calcium binding protein A10)
- TXNRD1 (thioredoxin reductase 1)
- B2M (beta-2-microglobulin)
- FTL (ferritin light chain)
- MT2A (metallothionein 2A)
- RPLP1 (ribosomal protein lateral stalk subunit P1)
- PHLDB2 (pleckstrin homology like domain family B member 2)
- RPL35A (ribosomal protein L35a)
- LAMC2 (laminin subunit gamma 2)
- SLC38A1 (solute carrier family 38 member 1)
- MYL12A (myosin light chain 12A)
- CST3 (cystatin C)
- STC1 (stanniocalcin 1)
- RPS24 (ribosomal protein S24)
- AREG (amphiregulin)
- RPL34 (ribosomal protein L34)
- EGR1 (early growth response 1)
- CEACAM5 (CEA cell adhesion molecule 5)
- IFI6 (interferon alpha inducible protein 6)
- ANKRD12 (ankyrin repeat domain 12)
- RPS8 (ribosomal protein S8)
- RPS6 (ribosomal protein S6)
- RPL11 (ribosomal protein L11)
- HLA-B (major histocompatibility complex, class I, B)
- SEC61G (SEC61 translocon subunit gamma)
- PTMA (prothymosin alpha)
- GPRC5A (G protein-coupled receptor class C group 5 member A)
- LMO7 (LIM domain 7)
- RPL37A (ribosomal protein L37a)
- RPLP0 (ribosomal protein lateral stalk subunit P0)
- STAT1 (signal transducer and activator of transcription 1)
- OSMR (oncostatin M receptor)
- S100A9 (S100 calcium binding protein A9)
- SCD (stearoyl-CoA desaturase)
- NSUN6 (NOP2/Sun RNA methyltransferase 6)
- RPS21 (ribosomal protein S21)
- VCL (vinculin)
- RPS3 (ribosomal protein S3)
- RPS23 (ribosomal protein S23)
- PTPRM (protein tyrosine phosphatase receptor type M)
- RPS25 (ribosomal protein S25)
- ATP1B1 (ATPase Na+/K+ transporting subunit beta 1)
- CCND1 (cyclin D1)
- LAMB3 (laminin subunit beta 3)
- PARP14 (poly(ADP-ribose) polymerase family member 14)
- PRRC2C (proline rich coiled-coil 2C)
- YWHAB (tyrosine 3-monooxygenase/tryptophan 5-monooxygenase activation protein beta)
- RPS27A (ribosomal protein S27a)
- ERO1A (endoplasmic reticulum oxidoreductase 1 alpha)
- BTG1 (BTG anti-proliferation factor 1)
- LOC102724023 (glutamine amidotransferase class 1 domain containing 3B)
- RPL30 (ribosomal protein L30)
- ANXA2 (annexin A2)
- EIF1 (eukaryotic translation initiation factor 1)
- MGST1 (microsomal glutathione S-transferase 1)
- H1-0 (H1.0 linker histone)
- ACSL3 (acyl-CoA synthetase long chain family member 3)
- BZW1 (basic leucine zipper and W2 domains 1)
- MYL12B (myosin light chain 12B)
- CIB1 (calcium and integrin binding 1)
- KRT18 (keratin 18)
- CPE (carboxypeptidase E)
- RPL8 (ribosomal protein L8)
- SP100 (SP100 nuclear body protein)
- RPL23 (ribosomal protein L23)
- RPS14 (ribosomal protein S14)
- EFNA5 (ephrin A5)
- UBC (ubiquitin C)
- MT1X (metallothionein 1X)
- KRT7 (keratin 7)
- RPL12 (ribosomal protein L12)
- S100A6 (S100 calcium binding protein A6)
- PRDX1 (peroxiredoxin 1)
- CCNI (cyclin I)
- RPS19 (ribosomal protein S19)
- RPS29 (ribosomal protein S29)
- RPS27 (ribosomal protein S27)
- S100P (S100 calcium binding protein P)
- TKT (transketolase)
- RPL19 (ribosomal protein L19)
- ARPC2 (actin related protein 2/3 complex subunit 2)
- RPL31 (ribosomal protein L31)
- SEMA3C (semaphorin 3C)
- TRIM56 (tripartite motif containing 56)
- RPL9 (ribosomal protein L9)
- NCOA7 (nuclear receptor coactivator 7)
- SCLT1 (sodium channel and clathrin linker 1)
- LRRFIP1 (LRR binding FLII interacting protein 1)
- MKNK2 (MAPK interacting serine/threonine kinase 2)
- SLC38A2 (solute carrier family 38 member 2)
- EIF2AK2 (eukaryotic translation initiation factor 2 alpha kinase 2)
- GCLM (glutamate-cysteine ligase modifier subunit)
- RPL37 (ribosomal protein L37)

Set: Sivelestat (sodium tetrahydrate)_NCI-H1573
Sivelestat (sodium tetrahydrate) perturbation in NCI-H1573 cell line (Tahoe Therapeutics)
